# LJP005 HT29 24H-withaferin-a-3.33

Organism: Homo sapiens
Source: Enrichr library LINCS L1000 Chem Pert
Set type: genes differentially expressed after treatment with a drug or compound
Resource: https://clue.io/

Up-regulated or higher (81):
ABCA1 ABHD4 ADM AKAP8L AKR1B10 AKR1C1 AKR1C2 ALDH3A1 ALDH3B2 ASNS BAG3 BCL3 CA2 CABYR CAPN2 CBR1 CDKN1A CTSL CXCL8 CYP1B1 EGFR EMP3 EPHX1 FHL2 FOSL1
FTH1 G6PD GABARAPL1 GPC1 H2BC12 HBB HBEGF HMOX1 HTATIP2 IFRD1 IL1R2 ISG20 ITGA6 KLF4 KRT14 KYNU LAMA3 LHFPL2 ME1 MIR22HG MT1E MT1F MT1G MT1H MT1HL1
MT1X MT2A NEFL NINJ1 NQO1 NRIP3 PHLDA1 PLAUR PLPP3 PMP22 POPDC3 RBP1 SERTAD2 SFN SLC1A4 SLC2A1 SLC38A1 SLC3A2 SLC7A11 SLC7A5 SMOX SOX9 SQSTM1 STX1A TIMP1
TNPO1 TPBG TRIB3 TUBB2A TXNRD1 UCHL1

Down-regulated or lower (108):
- FABP1 (fatty acid binding protein 1)
- TOP2A (DNA topoisomerase II alpha)
- RFTN1 (raftlin, lipid raft linker 1)
- INPP4B (inositol polyphosphate-4-phosphatase type II B)
- FAM13A (family with sequence similarity 13 member A)
- DDAH1 (dimethylarginine dimethylaminohydrolase 1)
- HPGD (15-hydroxyprostaglandin dehydrogenase)
- UPK3B (uroplakin 3B)
- CLIC3 (CLIC family member 3)
- OLFM4 (olfactomedin 4)
- DAB2 (DAB adaptor protein 2)
- HADH (hydroxyacyl-CoA dehydrogenase)
- TXNIP (thioredoxin interacting protein)
- HNMT (histamine N-methyltransferase)
- C7 (complement C7)
- GREM1 (gremlin 1, DAN family BMP antagonist)
- ARHGDIB (Rho GDP dissociation inhibitor beta)
- C6 (complement C6)
- HOPX (HOP homeobox)
- NEDD9 (neural precursor cell expressed, developmentally down-regulated 9)
- SFTPB (surfactant protein B)
- GIMAP6 (GTPase, IMAP family member 6)
- ERBB3 (erb-b2 receptor tyrosine kinase 3)
- RAB31 (RAB31, member RAS oncogene family)
- SOX4 (SRY-box transcription factor 4)
- COBLL1 (cordon-bleu WH2 repeat protein like 1)
- TCIM (transcriptional and immune response regulator)
- LDHB (lactate dehydrogenase B)
- CAMK2N1 (calcium/calmodulin dependent protein kinase II inhibitor 1)
- F2R (coagulation factor II thrombin receptor)
- SORL1 (sortilin related receptor 1)
- GATM (glycine amidinotransferase)
- HLA-DQB1 (major histocompatibility complex, class II, DQ beta 1)
- NR3C1 (nuclear receptor subfamily 3 group C member 1)
- PAM (peptidylglycine alpha-amidating monooxygenase)
- SEMA5A (semaphorin 5A)
- IGFBP2 (insulin like growth factor binding protein 2)
- GNG11 (G protein subunit gamma 11)
- GUCY1A1 (guanylate cyclase 1 soluble subunit alpha 1)
- CCNE2 (cyclin E2)
- CALD1 (caldesmon 1)
- ZFPM2 (zinc finger protein, FOG family member 2)
- MAGED1 (MAGE family member D1)
- MME (membrane metalloendopeptidase)
- CAST (calpastatin)
- SULF1 (sulfatase 1)
- ADD3 (adducin 3)
- THBS2 (thrombospondin 2)
- LUM (lumican)
- TCF4 (transcription factor 4)
- TACSTD2 (tumor associated calcium signal transducer 2)
- RBM3 (RNA binding motif protein 3)
- ADGRL4 (adhesion G protein-coupled receptor L4)
- CPA3 (carboxypeptidase A3)
- HMGN3 (high mobility group nucleosomal binding domain 3)
- ADH1B (alcohol dehydrogenase 1B (class I), beta polypeptide)
- CDH1 (cadherin 1)
- RRAGD (Ras related GTP binding D)
- APOLD1 (apolipoprotein L domain containing 1)
- ZNF22 (zinc finger protein 22)
- PCP4 (Purkinje cell protein 4)
- TJP2 (tight junction protein 2)
- TFPI2 (tissue factor pathway inhibitor 2)
- TMED10 (transmembrane p24 trafficking protein 10)
- GATA2 (GATA binding protein 2)
- SCN3A (sodium voltage-gated channel alpha subunit 3)
- ADAMTS1 (ADAM metallopeptidase with thrombospondin type 1 motif 1)
- DPYD (dihydropyrimidine dehydrogenase)
- ASS1 (argininosuccinate synthase 1)
- HLA-DQA1 (major histocompatibility complex, class II, DQ alpha 1)
- CD24 (CD24 molecule)
- TSPAN12 (tetraspanin 12)
- CXCL12 (C-X-C motif chemokine ligand 12)
- ACSL5 (acyl-CoA synthetase long chain family member 5)
- CCND2 (cyclin D2)
- PRR15L (proline rich 15 like)
- MYO5C (myosin VC)
- NEAT1 (nuclear paraspeckle assembly transcript 1)
- DEPTOR (DEP domain containing MTOR interacting protein)
- PEG10 (paternally expressed 10)
- CD200 (CD200 molecule)
- UBL3 (ubiquitin like 3)
- BCHE (butyrylcholinesterase)
- ARHGAP29 (Rho GTPase activating protein 29)
- ALDH5A1 (aldehyde dehydrogenase 5 family member A1)
- NUP210 (nucleoporin 210)
- GGCT (gamma-glutamylcyclotransferase)
- CAT (catalase)
- SPARC (secreted protein acidic and cysteine rich)
- PLAAT3 (phospholipase A and acyltransferase 3)
- TMT1A (thiol methyltransferase 1A)
- AHCY (adenosylhomocysteinase)
- IFITM3 (interferon induced transmembrane protein 3)
- ADGRF5 (adhesion G protein-coupled receptor F5)
- LOXL1 (lysyl oxidase like 1)
- PCLAF (PCNA clamp associated factor)
- FILIP1L (filamin A interacting protein 1 like)
- TTR (transthyretin)
- CXADR (CXADR cell adhesion molecule)
- TMPO (thymopoietin)
- PLS3 (plastin 3)
- CCNG1 (cyclin G1)
- LRRC17 (leucine rich repeat containing 17)
- SCNN1A (sodium channel epithelial 1 subunit alpha)
- PTGS2 (prostaglandin-endoperoxide synthase 2)
- ADGRG6 (adhesion G protein-coupled receptor G6)
- PPA1 (inorganic pyrophosphatase 1)
- TOX (thymocyte selection associated high mobility group box)
